Organism: Homo sapiens
Source: Enrichr library Drug Perturbations from GEO
Set type: genes differentially expressed after treatment with a drug or compound
Resource: http://www.ncbi.nlm.nih.gov/geo/

Up-regulated or higher (300):
A1CF, ABCC1, ABCC6, ABCC6P1, ACAT2, ACSL1, ACSL4, ACSL5, ACSM2A, ACSS2, ACSS3, ACTG1, ACTN1, ACVR1B, ADRA2C, ADRM1, AHCY, AJUBA, ALG3, ALYREF, AMBP, ANP32AP1, APEX1, APOB, APOC1,
APOE, ARHGEF12, ARL2BP, ARL6IP1, ARPC1A, ARPC1B, ARSB, ATP1A1, ATP1B1, ATP5F1A, ATP5F1D, ATP5MK, ATP6V0C, ATP6V0D1, ATP6V1G2-DDX39B, AURKB, B4GALT2, BANF1, BAX, BCL2L1, C1orf115, C3, CABLES1, CABLES2, CASTOR2,
CCT3, CCT7, CD7, CDC42EP1, CDIPT, CDK16, CEBPA, CEBPB, CERS2, CERS4, CES1, CETN2, CLDN1, CMIP, CMPK1, COPS3, COQ10A, CPPED1, CPT1A, CRIM1, CS, CSNK1D, DDX1, DHCR24, DHX16,
DLG1, DNAJB11, DOT1L, DPP4, EBPL, ECH1, EFNA2, EHBP1, EI24, EIF1, EIF3A, EIF6, ELOB, ELOVL5, ENAH, ENO1, EPAS1, ERG28, ERGIC3, FAM168B, FAM27C, FASN, FBXW2, FDFT1, FGA,
FGB, FGG, FLNB, FOLH1, FOXD4L4, FOXK2, FYN, G3BP1, GAPDH, GBE1, GK, GLDC, GLRX5, GNB2, GOT1, GPAM, GPAT3, GSE1, GSR, H2AC20, HAAO, HADHA, HEBP2, HECTD1, HEG1,
HERPUD1, HEXIM1, HGD, HIF1A, HLF, HNRNPA1P10, HNRNPF, HNRNPH1, HNRNPL, HSD11B2, HSPA8, HYAL1, ICOSLG, IL13RA1, KHSRP, KIF1C, KPNA2, KRTAP5-3, LAMC1, LDHA, LEO1, LGALS8, LOC728138, LPCAT3, LRRC8D,
LSM4, LTV1, M6PR, MAPK6, MAPRE1, MDH2, MDK, MIDN, MIR632, MLXIPL, MPC1, MPV17L, MRFAP1, MSL1, MSMO1, MYL6, NAA50, NCOA4, NEU1, NFKBIA, NID1, NOMO2, NPC1, NRIP1, NSDHL,
NUCLEOLIN, ORM1, ORM2, ORMDL3, OXA1L, P4HB, PARK7, PARL, PCBP1, PDLIM1, PGC, PIPOX, PLCXD1, PLRG1, PLXNB2, PNRC2, POLR2E, PPIAL4A, PPIB, PPIF, PRDX5, PRKAR1A, PRRC2A, PSMA6, PSME1,
PTMS, PTP4A2, PTPRF, PXDC1, RAB11FIP4, RAB5IF, RASGRF2, RASSF4, RBM39, RFLNB, RHOA, RHPN2, RN7SK, RN7SL1, RPL18, RPL19, RPL21P28, RPL3, RPLP0, RPS24, RPS4X, RSL1D1, RSPRY1, SAR1A, SAT1,
SBDS, SCNN1A, SDC4, SEC24B, SEMA7A, SERGEF, SERPINB1, SERPINC1, SERPIND1, SERPINE1, SERPINF1, SERPINF2, SF3A3, SGK2, SGTA, SLC13A5, SLC16A3, SLC16A6, SLC23A2, SLC25A15, SLC30A1, SLC38A3, SLC7A5, SLC7A5P2, SMARCB1,
SMG1P2, SNF8, SNORD13, SNORD33, SPRED2, SQLE, SSC4D, STAM, STOM, SULT1A2, TACO1, TAF15, TARS1, TCP1, THRAP3, TIMM22, TMED9, TMEM170A, TMEM184B, TMEM59, TNFRSF10D, TNFRSF19, TNFRSF1A, TNS4, TP53INP2,
TPRA1, TSKU, TSPY3, TTR, TUBB4B, UBA52, UBB, UBC, UBE2D3, UBE2K, UBP1, UCK2, UGT2B4, USF2, VASN, VDAC3, VMP1, WDR74, YWHAE, YWHAQ, YY1, ZBTB34, ZBTB38, ZFAND2A, ZIM2

Down-regulated or lower (300):
H2BC20P, AGPS, PJA2, FABP1, THBS1, ITIH2, ACADSB, DHRS2, KIF27, PYGB, ADAM9, EIF5AL1, DARS1, RPS18, HNRNPA1P33, CCT5, MAN2A1, PTGES3, ITGA2, TSPAN3, AARS1, SSR1, SDHAP2, FTL, VPS35,
ENC1, PLCG1, YME1L1, RNPS1, VCP, RPL18A, PWARSN, ASPSCR1, SLC1A4, VIL1, TAF10, MT1G, PSMD2, RMRP, A2M, TMEM123, GUSBP1, ELF1, RRBP1, ENPP1, SNORA73A, SLC7A1, NOTUM, PFN1P2, PSAT1,
LAPTM4A, SORT1, PRDX3, SNORD3D, SNORD116-19, TUBG1, SLC38A2, TF, CNOT7, GALNT2, AK4, ALB, SERPINA6, FAM171A1, CHCHD2, CYB5B, LAPTM4B, FTH1, RNA28S5, CHDH, HSD17B11, MAL2, MYO1B, TFDP1, TRMT112,
TJP2, IPO5, GPX2, PPP1CC, SNORD116-9, SNORD116-24, TGFBR3, FAM169A, NFYA, RPL9, SND1, THUMPD1, NUDT4, SSB, RPL24, RPS3, CDK6, TFPI, VSNL1, PDIA3P1, ANXA5, C2, SNORD116-15, ALDH1A1, RPL30,
OSGEP, STRN3, NT5DC2, HSP90AB1, SRP54, DCBLD1, MT2A, SERPINA3, USP10, PDIA4, GTF2I, MPHOSPH10, WDR12, LOC728323, PCYT2, ADGRG6, LOC100996333, KRT18, PPP3R1, SEC23IP, RNA18S5, HSD17B2, EIF4G2, SNORD116-14, ELOVL2,
PTTG1IP, H2AC4, CDC6, TMX1, RPSA, RPL13AP5, SLC2A2, TMEM45B, RPS20, TOB1, TAB2, CCN2, TMED2, SLC39A14, ODC1, TUBA1B, LAMB1, POLR2J2, ABAT, HS2ST1, XRCC5, FADS2, SLC6A14, CD164, FNBP1L,
H3C2, SOS1, GFPT1, RPS19, GOT2, DHX15, EPS8, DNAJC10, GORASP2, MYC, CD46, TXN, ABCD3, ALDH7A1, GLUL, ERLIN1, CEMIP2, NBPF11, PEG10, XRN2, MAD2L1, MARCHF7, EML4, SUMO1, PRDX6,
PMS2P2, ACTR2, UGT2B10, SEC31A, CTSB, DDAH1, AMD1, CTNND1, CNP, SH3D19, SERPINA7, JAG1, RPL11, PTP4A1, NQO1, YWHAZ, AKR1B10, MPLKIP, IVNS1ABP, MORF4L2, XPO1, PAH, CHRAC1, IGFBP1, TM4SF1,
HNRNPA1P6, ALDH1B1, DUX3, RPS15A, PGRMC2, WDR1, TGFBR2, TUBA1C, HSP90AA1, TRAM1, UGDH, RPLP2, TRIM24, NPC2, ELL2, ZNF765, STARD7, ANKRD1, WDR43, SLC7A2, NUP153, RPSAP19, ARHGAP18, APOH, CAPNS1,
SLC38A1, PGD, UGT2B28, FAM120A2P, TOMM34, EIF2AK1, CANX, SLC2A3, LRPPRC, ACLY, SLC20A1, KRT8, KIF5B, APLP2, ADGRF3, PARP1, ARHGAP12, COPB1, LRRC59, RPL39, ID3, HK2, DCTD, AKR1C2, RPL35A,
LYZ, AHSG, AKIRIN1, HP1BP3, GCSH, CXADR, RPS6KA3, SPATS2L, NOB1, AGT, SEC63, IDH1, ARF4, GLUD1, CEMIP, IL17RB, ALDH18A1, HNRNPC, CLIC1, MDH1, IREB2, ROBO1, HSPA1A, AFP, SPP1,
SLC2A1, UBA2, PPP2CA, SMARCA1, SLC22A31, SNORA21, BMI1, NPM1, KPNB1, SPTBN1, CNOT11, GPI, STT3B, TMC7, RAN, DCBLD2, TXNIP, H4C12, CCT4, SLC5A6, LYPLA1, DEK, SH3KBP1, SELENOP, NELFCD

Set: Triiodothyronine-[13C6] hydrochloride (T3 thyronine) 53442265 human GSE29159 sample 3044
Study: GSE29159
